Set: K562 ELLAGIC ACID 10NM 24H
Species: Homo sapiens
Database: Enrichr library Sciplex Drug Perturbation Signatures 2025
Set type: genes differentially expressed after treatment with a drug or compound
Resource: https://jaspar.elixir.no/

Up-regulated or higher (499):
PACS1, SELENOI, CEP192, RPS18, AAK1, RNF19A, PRKCI, HPCAL1, MED15, ARIH1, RBMX, STX12, GOLGA4, AXIN1, PARP4, STXBP5, C2CD2, RDX, MRPL13, SNX29, ATF7IP2, EXOC6, HEXB, RAB31, TNFRSF1B,
SIL1, ACYP2, TMF1, EEFSEC, VWA8, ATXN10, ZSWIM6, MAGI3, SLC2A13, MMS22L, PPP6R2, UBN2, ATG10, ITCH, TASOR2, PMEPA1, DDX6, LOC112694756, PHLPP1, NEK7, ANK3, VPS50, CHCHD3, LUC7L, COQ4,
NDUFAF6, TLK1, MROH1, UBR3, SKA2, RUFY2, ABCC4, OGA, SCFD1, ENOSF1, RUNX1, BPTF, NRXN3, KAT6A, PDXK, SETD3, SCMH1, KLHL7, IGFBP5, TXNDC11, STIL, PSMC5, TRAPPC12, LRRC8B, SLC6A6,
MYO16, ASXL1, ANXA11, DYRK1A, GTF2H1, TIMP1, TGFBR3, MBTD1, IDE, SLC38A9, EFTUD2, RAP1A, FADS2, SUPT6H, PRKD2, SNAP23, SAMD4A, BIRC6, MAML2, GABRE, GLE1, STXBP4, CMBL, SRPK1, DCAKD,
P4HB, FGD6, TACC1, MYO18B, SERPINE1, SLC35D4, SQSTM1, YBEY, ELMO1, EEA1, ESRRB, CNIH1, NCOA1, CC2D1A, DCHS2, RHAG, PHTF2, CNTNAP2, ATG7, APBB2, UBR5, KIFAP3, SACM1L, PGK1, ZNF445,
ENSA, NUCKS1, CREB3L2, ARG2, NIBAN1, MACROD2, CPED1, MAP1B, CCNT1, TBCA, FLNC, PPP1R9B, MSMO1, SIPA1L1, DAG1, SEL1L3, BAZ1B, NFAT5, RMND1, COPA, USP32, IMMP2L, GLB1, CHML, ZBTB38,
PARD3, SS18L1, ERBIN, IGF1R, SEC31A, TFR2, RABEP1, KLHL13, MACO1, ANXA1, MYCBP2, SUCLG2, NLK, HBS1L, COP1, SART1, VPS13D, GOLGA2, WDR70, LTBP1, ZFP30, NSMCE2, FLVCR1, MARCHF3, RAB7A,
ROCK2, CEP85, SREBF2, SYMPK, SIK3, KIF13A, ATP6V0A2, RELN, NIPSNAP1, BACH2, ERC1, NDUFA1, GATAD2B, AFDN, RNF2, VEZT, GCLC, AK8, AHCYL2, ITGA5, RPL23A, UBR2, EIF5, GOLGA1, KPNA6,
CYRIB, ZXDC, MBD5, KIF16B, GATA3, LARGE1, HIPK2, FRRS1, ACOT7, PCYOX1, LIMS1, CSNK1A1, VAPB, FHIT, KIDINS220, ATP7B, MACC1, ZNF260, ACER3, MAPK1, SUPT16H, RRP36, PLBD2, HMGXB4, ELOVL6,
RPS3, P2RX1, RECQL, BTBD9, DDX17, FNBP4, USP8, TP53RK, PIGL, HMGCS1, VKORC1L1, BICD1, USP12, RPS6KC1, GPAT3, KIAA0319L, AP2B1, AFF1, PRPF40A, PCCA, MRPL1, DCAF6, ZFP64, PRIM2, RAB27A,
KIF21A, CMC4, FNDC3B, SRSF4, ORC5, TRIM66, EXO1, SLC25A13, MICU1, GALNT12, INSIG1, THSD4, BMPR2, PSMA5, ICE1, RPS6KB1, RBM23, PHF20, PSMD1, ACSM3, CLEC16A, HSPB1, MCU, ANO6, SERP1,
SOS1, SMYD3, XIAP, SPATS2, PRPSAP1, MCM3AP, ZFAND6, NGLY1, AHNAK, TANGO2, TRAM2, WDR4, BRWD1, MORN1, FSAF1, NUP205, RAPGEF2, PA2G4, ESCO1, FOXJ3, DENND4C, KCNH2, LRP1B, RPS17, ST8SIA6,
RPL23, ATAD5, FBXL13, SPRED2, NUP214, VGF, SMAD6, FBXO11, FRMD8, TMOD1, RNPC3, MAP2K5, KIF5B, COLGALT2, LARP1, UHMK1, SORBS1, SQLE, CCNH, ANKRD17, RABGAP1L, LETMD1, E2F7, RALA, ARHGAP6,
ATP5MG, NFE2L1, CCNI, CPPED1, SULF2, PTK2B, CNOT4, CHD9, CAPZA1, H4C8, TNKS2, PRKCA, DNAJB14, CMIP, DAPK1, FLNB, RBM39, PCBD2, TCAF1, APPBP2, RNF38, MGME1, SLF2, MTHFR, ENPP3,
CMPK1, TUSC3, KDM1A, CPEB3, TMEM39A, PPIB, RBM47, PHF21A, TXNDC12, ITGB3BP, MGAT5, MACF1, CRKL, THRB, RALGAPA1, NPLOC4, CAND1, CEP152, TECPR2, GOLM2, RAPGEF1, CSPP1, ACVR1, MAP3K4, ALDH1A2,
EZH2, MARK4, CHD4, GAPDH, APTX, ATXN2L, NMNAT1, DIP2B, LMNA, MAP4K3, EMSY, EGFL8, UBAP2, GALNT5, NCOA7, NIN, PDSS2, DMD, YWHAG, MICAL3, TUT4, TAF1, PEAK1, PLCL1, RC3H1,
SLC5A3, EAPP, ZMYM4, SUMO2, SCN9A, ADNP, MYO1D, KSR1, ALDH1L2, NCAPG2, CDK6, USO1, ARHGAP24, TDRD3, FBXO21, ACTN4, KIF13B, CDK5RAP2, ABHD5, CAB39, DHCR7, GNAI3, NFATC3, ADAM10, TOX4,
SLC33A1, DHRS7B, FAM120A, DDOST, FER, MAST2, ELOF1, IBTK, YIF1B, PCDH9, CNKSR3, RBM15, MBNL1, COX8A, LDB2, GOT2, UQCC1, ANO10, CALN1, GLG1, LONP2, UBE2B, RPL10A, OSBPL6, MRPL47,
MORC2, HIPK3, KMT2C, TCF12, BCAT1, TTC17, TMEM161B, EIF3D, ZNF451, SOD2, EPB41, PPP2R5E, UPF2, FAM53C, SCGB1D1, MAPK8, MAP4, FAM13A, HNRNPC, PUM1, GABRG3, ANKIB1, TNRC18, YME1L1, FAM184A,
MLXIP, UNC13D, PPIL2, SLC11A2, CCT5, VDAC3, RPL32, TMEM245, RBL1, AP3B1, GART, ASCC2, RIOK3, PRP4K, OSTC, OSBPL9, SLC30A5, PHGDH, ST6GAL1, PLEKHH1, HSPG2, OS9, NT5C3A, PUS1

Down-regulated or lower (499):
ABCA7, ABCC5, ABHD3, ABL1, ACAP2, ACLY, ACOD1, ACSL3, ADAMTS3, ADAMTSL4, ADGRB3, AFG3L2, AGFG1, AGO1, AGO3, AHCTF1, AHCY, AHDC1, AKAP11, AKAP9, AMBRA1, AP2A1, APOE, ARHGAP11B, ARHGAP35,
ARID1B, ARID2, ARL15, ARL5A, ARMH3, ASF1B, ASPM, ATP11A, ATP13A3, ATP6V0E1, ATP6V1A, ATRN, B3GALNT2, BCL2L1, BMP2K, BMPR1A, BRAF, BSG, BST2, BTBD1, BZW2, CALR, CAP1, CAPN1, CAPNS1,
CAPRIN1, CARD11, CARS1, CBFA2T2, CBL, CCDC18, CCDC57, CCND3, CCT4, CDC123, CDC25C, CDC27, CDC42BPA, CDC42SE2, CDK13, CDK8, CDYL, CELF1, CENPF, CENPP, CEP170, CEP83, CERS6, CFAP161, CFLAR,
CHD1, CKAP5, CLASP1, CLASP2, CLCN3, CLIP1, CLTC, CNOT1, COASY, COMMD10, CORO1C, CR1L, CRCP, CRPPA, CSNK1D, CSNK2A2, CTCF, CTNNA1, CUX1, DBT, DCTN2, DCTN5, DDX10, DDX46, DENND4A,
DENND5A, DENND5B, DFFA, DHX29, DIDO1, DIS3L2, DNA2, DNAJC7, DNMT1, DOCK11, DPEP2, DRC8, DYNC1H1, E2F3, ECD, ECPAS, EEF2, EHBP1L1, EIF2B3, EIF3A, EIF3B, EIF3E, EIF3I, EIF4G3, ELF2,
EML4, ENO1, EP300, EPC1, EPN2, ETV6, FAF1, FAM117B, FAM168A, FAM193A, FAM222B, FANCI, FARP2, FASTKD1, FBH1, FBXL20, FBXL5, FBXW11, FCHO1, FDFT1, FGF13, FKBP5, FN1, FOSL1, FOXK1,
FTL, GFOD1, GFPT1, GLRX3, GLUL, GMPR, GNGT1, GNPDA1, GPATCH8, GPBP1L1, GPC5, GPSM2, GRID1, GSE1, GSTP1, GTF2F2, GTPBP2, H2AZ2, H2BC8, HADHA, HBA2, HBG1, HBG2, HDAC8, HEATR1,
HIBADH, HIP1, HMBOX1, HMBS, HNRNPR, HNRNPU, HNRNPUL1, HOOK3, HS2ST1, HSP90AA1, HSP90AB1, HSPD1, IGF2BP1, IGF2BP3, IGF2R, IL6ST, ILF3, IMMP1L, ING5, ITFG1, JARID2, JMJD1C, KANSL1, KCNQ5, KDM4B,
KDM5A, KDM5B, KHDRBS1, KHSRP, KIF14, KIF2A, KIF2C, KLHDC10, KNL1, KPNB1, KRT19, KRT8, KTN1, LAPTM4B, LARP1B, LARS1, LCORL, LGR4, LIN28B, LNPK, LRBA, LRP12, LRP8, LRRC41, LRRFIP2,
LSM14A, LTAP1, LUZP1, LYN, LYPLA1, LYRM4, MAN1A1, MAP3K20, MAP3K5, MAPK14, MAPK6, MAPKAP1, MARCHF7, MARK3, MBOAT2, MCAM, MED13, MED13L, MED27, MEF2C, MEIS2, MIER1, MIPOL1, MKI67, MKLN1,
MND1, MON2, MORF4L2, MSI2, MTCH1, MTCL2, MTFR1, MTHFD1L, MUSK, MYO18A, MYO19, MYO9B, MZT2B, NAP1L1, NAPG, NCOR2, NDUFS4, NF1, NFIB, NIPBL, NMT1, NOL10, NOL4L, NPM1, NR2F6,
NR6A1, NSD2, NUCB2, NUP98, OLA1, OSBPL3, OXNAD1, PABPC1, PACSIN2, PCBP2, PCED1B, PCMT1, PDPR, PDS5A, PFKFB3, PHACTR4, PHF14, PHIP, PHKB, PHLPP2, PI4KA, PIAS1, PIBF1, PIP4K2A, PITPNA,
PITPNB, PITPNM2, PKN2, PLA2G12A, PLEKHA5, PLIN4, POFUT3, PPARGC1B, PPIA, PPM1B, PPM1E, PPP6R3, PRC1, PRKAR1B, PRKAR2B, PRKCB, PRKDC, PRRC2C, PSMB3, PSMD8, PSME4, PTBP3, PTMA, PTPN7, PTPRJ,
PTPRS, PUS7, QKI, QSER1, RAB3GAP2, RAD17, RAD21, RAD23B, RANBP9, RANGAP1, RBBP4, RBM28, RCC2, REEP3, RERE, REV3L, RHOBTB3, RIC8B, RILPL1, RIPOR3, RLF, RNF145, RNF157, RNF168, RNF213,
RNPEP, RORA, RPL11, RPL12, RPL14, RPL27A, RPL28, RPL8, RPLP0, RPS14, RPS15, RPS2, RPS6KA5, RPS7, RPS9, RPSA, RSBN1L, RSF1, SAE1, SAFB2, SATB2, SBNO1, SCARB1, SCLT1, SCYL2,
SEC24B, SEMA3A, SEMA4B, SET, SETD2, SETD5, SF3A3, SFPQ, SGMS1, SLC1A5, SLC20A2, SLC25A15, SLC25A21, SLC25A42, SLC2A3, SLC37A3, SLC39A11, SLC44A5, SLC7A6, SMAP1, SMAP2, SMARCA4, SMC1A, SMC5, SMIM44,
SND1, SNX9, SOD1, SON, SP100, SPG11, SPIRE1, SPTB, SRBD1, SRPK2, SRRM1, SRRM2, SSBP2, SSH2, SSR1, STAU2, STEAP1B, STIM1, STMN1, STRBP, STT3A, SUGP1, SUPT3H, SYK, SYNRG,
SZRD1, TACC3, TBC1D5, TBL1X, TBL1XR1, TCF3, TEAD1, TENM1, TET1, TEX10, TFDP2, TFRC, TGOLN2, TM9SF2, TMBIM6, TMC6, TMEM123, TMEM131L, TMEM135, TMEM181, TMEM230, TMEM41B, TMEM50A, TMPO, TNKS,
TNPO1, TOMM20, TPR, TRAP1, TRIM24, TRIP12, TTC28, TYW1, UBB, UBC, UBE2D2, UBE2J2, UBE2Z, UBP1, UBR1, UBR4, UBXN4, UQCRC2, URI1, USP3, USP33, USP34, USP37, USP47, USP48,
UTP6, UXS1, VDAC2, VGLL4, VIM, WASF2, WDR26, WWC2, WWOX, YTHDC2, YWHAQ, YY1, YY1AP1, ZCCHC7, ZDHHC14, ZEB2, ZFAND3, ZFC3H1, ZFPM2, ZFR, ZFYVE9, ZNF215, ZNFX1, ZYG11A
